Tadalafil_NCI-H2347
Homo sapiens, Harmonizome dataset Tahoe Therapeutics Tahoe 100M Perturbation Atlas

Tadalafil perturbation in NCI-H2347 cell line (Tahoe Therapeutics)

Set type: drug perturbation
Association: gene-drug perturbation associations by differential expression of gene following drug perturbation
Measurement: gene expression by RNA-seq

Increased expression (100):
- GRB10 (growth factor receptor bound protein 10)
- TSC22D2 (TSC22 domain family member 2)
- RPL35A (ribosomal protein L35a)
- FNDC3B (fibronectin type III domain containing 3B)
- FXR1 (FMR1 autosomal homolog 1)
- FAM13A (family with sequence similarity 13 member A)
- DYRK1A (dual specificity tyrosine phosphorylation regulated kinase 1A)
- RBPJ (recombination signal binding protein for immunoglobulin kappa J region)
- PGK1 (phosphoglycerate kinase 1)
- PLAU (plasminogen activator, urokinase)
- TOP1 (DNA topoisomerase I)
- SLC5A3 (solute carrier family 5 member 3)
- TBL1XR1 (TBL1X/Y related 1)
- GARS1 (glycyl-tRNA synthetase 1)
- LPP (LIM domain containing preferred translocation partner in lipoma)
- B4GALT5 (beta-1,4-galactosyltransferase 5)
- MSI2 (musashi RNA binding protein 2)
- RYBP (RING1 and YY1 binding protein)
- MAP4K5 (mitogen-activated protein kinase kinase kinase kinase 5)
- SSBP2 (single stranded DNA binding protein 2)
- PTK2 (protein tyrosine kinase 2)
- PTP4A2 (protein tyrosine phosphatase 4A2)
- KDM5B (lysine demethylase 5B)
- QKI (QKI, KH domain containing RNA binding)
- MKLN1 (muskelin 1)
- SEMA3B (semaphorin 3B)
- PPP4R1 (protein phosphatase 4 regulatory subunit 1)
- WSB1 (WD repeat and SOCS box containing 1)
- CD109 (CD109 molecule)
- CCNL1 (cyclin L1)
- EPS8 (EGFR pathway substrate 8, signaling adaptor)
- SPOPL (speckle type BTB/POZ protein like)
- RPL23 (ribosomal protein L23)
- FAM168A (family with sequence similarity 168 member A)
- UBA6 (ubiquitin like modifier activating enzyme 6)
- ISG15 (ISG15 ubiquitin like modifier)
- DHX15 (DEAH-box helicase 15)
- F3 (coagulation factor III, tissue factor)
- PLEKHF2 (pleckstrin homology and FYVE domain containing 2)
- WAC (WW domain containing adaptor with coiled-coil)
- LRRC1 (leucine rich repeat containing 1)
- RREB1 (ras responsive element binding protein 1)
- ENO2 (enolase 2)
- MRPS6 (mitochondrial ribosomal protein S6)
- FHIT (fragile histidine triad diadenosine triphosphatase)
- ABCA1 (ATP binding cassette subfamily A member 1)
- ACTR3 (actin related protein 3)
- FUT8 (fucosyltransferase 8)
- RNF145 (ring finger protein 145)
- STRN3 (striatin 3)
- ZNF292 (zinc finger protein 292)
- MIER1 (MIER1 transcriptional regulator)
- SMG7 (SMG7 nonsense mediated mRNA decay factor)
- ARID4B (AT-rich interaction domain 4B)
- PSMA6 (proteasome 20S subunit alpha 6)
- TRA2B (transformer 2 beta homolog)
- SF3B1 (splicing factor 3b subunit 1)
- YME1L1 (YME1 like 1 ATPase)
- PPP1R15A (protein phosphatase 1 regulatory subunit 15A)
- WDFY2 (WD repeat and FYVE domain containing 2)
- RPS3 (ribosomal protein S3)
- ZNF451 (zinc finger protein 451)
- IFI6 (interferon alpha inducible protein 6)
- EDEM1 (ER degradation enhancing alpha-mannosidase like protein 1)
- FERMT2 (FERM domain containing kindlin 2)
- UBE2E2 (ubiquitin conjugating enzyme E2 E2)
- MYL6 (myosin light chain 6)
- ILRUN (inflammation and lipid regulator with UBA-like and NBR1-like domains)
- TFG (trafficking from ER to golgi regulator)
- IFIT2 (interferon induced protein with tetratricopeptide repeats 2)
- USP3 (ubiquitin specific peptidase 3)
- TANC1 (tetratricopeptide repeat, ankyrin repeat and coiled-coil containing 1)
- NT5C2 (5'-nucleotidase, cytosolic II)
- CDC73 (cell division cycle 73)
- MAML3 (mastermind like transcriptional coactivator 3)
- RIGI (RNA sensor RIG-I)
- MBOAT2 (membrane bound glycerophospholipid O-acyltransferase 2)
- GRID1 (glutamate ionotropic receptor delta type subunit 1)
- CNOT6L (CCR4-NOT transcription complex subunit 6 like)
- HIF1A (hypoxia inducible factor 1 subunit alpha)
- GOLPH3 (golgi phosphoprotein 3)
- PTPRJ (protein tyrosine phosphatase receptor type J)
- RNASE3 (ribonuclease A family member 3)
- PHIP (PHIP subunit of CUL4-Ring ligase complex)
- HSPH1 (heat shock protein family H (Hsp110) member 1)
- MORF4L1 (mortality factor 4 like 1)
- PDS5B (PDS5 cohesin associated factor B)
- SOX4 (SRY-box transcription factor 4)
- MXD1 (MAX dimerization protein 1)
- PTPN12 (protein tyrosine phosphatase non-receptor type 12)
- HOOK1 (hook microtubule tethering protein 1)
- AGFG1 (ArfGAP with FG repeats 1)
- FAM162A (family with sequence similarity 162 member A)
- GTF2F2 (general transcription factor IIF subunit 2)
- ARHGAP12 (Rho GTPase activating protein 12)
- KHDRBS3 (KH RNA binding domain containing, signal transduction associated 3)
- HERC5 (HECT and RLD domain containing E3 ubiquitin protein ligase 5)
- PGAP1 (post-GPI attachment to proteins inositol deacylase 1)
- WFDC2 (WAP four-disulfide core domain 2)
- HNRNPH3 (heterogeneous nuclear ribonucleoprotein H3)

Decreased expression (100):
FN1 HSP90B1 ITGA2 GAPDH HSPA5 POTEF ACTG1 NDRG1 LAMC2 HSP90AA1 DCBLD2 NPM1 YWHAZ GOLGA4 PABPC1 ALCAM ERC2 HMGA1 UBC LDHA S100A6 RPS6 TXNRD1 EEF2 TMSB4X
HSP90AB1 ASPH GBE1 LOC112694756 RACK1 APLP2 FBXO32 ANXA2 ATP1B1 SQSTM1 MYH9 EIF1 CAPN2 TPT1 RPL37 RPLP0 ERBIN CALM2 TOP2A KRT18 NUCKS1 CD55 MKI67 DSG2 ELL2
NFKBIZ RPL11 HSPA8 BRD2 VIM DSTN RALGPS2 TPM3 ERRFI1 RPL7 MAP1B CD44 CCND1 RPL27A EIF4G2 YBX1 PLEC RAB11FIP1 EXT1 FTH1 TAX1BP1 CENPF SLC38A1 ARL6IP1 NAV2
EZR P4HA1 CDCP1 MSN PRRC2C ATXN1 PKM EPCAM SERPINB1 RPL8 IQGAP1 RPL26 VEGFA CSNK1A1 PARP14 LMNA DST ZFR EFNA5 RUNX1 FLNB MYO1E ANO6 ABTB2 RPLP1
